CPC018 MCF7 6H-BRD-K91781484-10.0
Homo sapiens, Enrichr library LINCS L1000 Chem Pert

Set type: genes differentially expressed after treatment with a drug or compound
Resource: https://clue.io/

Up-regulated or higher (51):
CDC27, ESR1, RHOV, CCL5, AMT, EPB41L2, EHMT1, NRIP3, B3GALT1, CLDN7, ADCY2, CRTC3, AKAP13, PODNL1, AAK1, BNC2, CASKIN2, CDHR1, ANK1, PTK2B, DNTTIP2, DKK3, CEP97, ERLIN1, CRY2,
AASS, ALDH18A1, EIF4B, ELOC, ABCA1, LYRM1, GORASP2, AMZ2, PRPF18, ALDOB, SYNGR3, KANSL1L, EP300, CLN3, C2orf68, PKLR, IL16, APBB2, MBNL2, AMPD1, SH3BP5, ERGIC3, ARFRP1, NPEPL1, TMEM258,
DTL

Down-regulated or lower (19):
MAP4K5 CALU LBP PFKL ATXN10 HTR3A ILK ANK1 BEX4 ADAMTS7 ZNF821 GHRHR ZNF862 DYNLL1 CD63 CTRB2 GNL3L DTNA RAB3GAP2
